Organism: Homo sapiens
Source: Harmonizome dataset LINCS L1000 CMAP Signatures of Differentially Expressed Genes for Small Molecules
Set type: small molecule perturbation
Association: gene-small molecule associations by differential expression of gene following small molecule perturbation
Measurement: gene expression by L1000 assay

Increased expression (139):
1060P11.3, ABCA1, ABCG1, AKAP8L, ALG13, ANKRD36B, ASXL2, ATMIN, ATP9A, BHLHE41, BNIP3L, BPTF, C6orf62, CAMLG, CD24, CDK19, CDKN1B, CELF2, CHI3L1, CIRBP, CST1, DIAPH2, DUSP4, ECHDC2, EGFR,
EIF4B, ELN, ENPP2, ETV1, FNDC3B, FOXN3, FOXO3, FXR1, GATAD1, GHR, GLUL, GOLGA8A, GOLGA8B, GSDMB, GSPT2, H2BC5, HBP1, HEATR1, HERC6, HLA-DPA1, HP, ID4, IDS, IGF1R, IGFBP3,
IMPDH2, IRS1, IRS2, KAT6B, KIZ, LAMA3, LAMA5, LAMB2, LAMC2, LGALS3BP, LGALS8, LIMS1, LXN, MAFF, MAGED1, MAN2B1, MAP1B, MARCHF6, MARCKS, MED13, MID1, MLPH, MMP7, MXI1, N4BP2L1,
NEDD4L, NPC1, P4HTM, PAPSS2, PAWR, PCBP2, PCM1, PDCD6, PDGFC, PDLIM5, PILRB, PLCB4, PLEKHA5, PLPP1, PLPP3, PLXNA1, PTEN, PTN, RAP1GAP, RBPJ, RGS5, RNASET2, RND3, RPL31, RPL38,
RPS11, RRAGD, SAT1, SECISBP2L, SELENOP, SEMA3C, SEZ6L2, SFRP4, SIDT2, SMYD2, SORBS3, SPATA20, SPDEF, TARBP1, TCN1, TFPI, TFPI2, TGM2, TLE1, TM4SF1, TPP1, TRIB2, TSC2, TTC3, TUG1,
TUT7, TXNIP, URI1, USP34, VPS13B, WAC, WDR45, YBX3, ZBTB20, ZKSCAN1, ZMIZ1, ZNF292, ZNF91, ZSCAN18

Decreased expression (134):
ASNS CDCA4 SQLE CDC6 RAD51AP1 HOXB7 CENPU HMGCS1 TIMELESS DCK TYMS PSPH GINS1 EIF4EBP1 ATF3 SMC1A MCM4 HAT1 ITGAE TFRC SNAP25 MCM3 RFC4 TRIB3 RFC3
CEACAM1 CDC45 ZWINT APOBEC3B RPL39L RFC2 MCM10 SLC7A5 TIGAR VTCN1 SLC1A4 RRM2 FABP1 CDK2 FEN1 ASF1B SNX10 SERPINB2 ATAD2 RAB11FIP1 MTHFD2 DBI PMAIP1 DSCC1 IDI1
MYBL2 BRCA1 HOXC10 NCAPG2 MCAM CEBPG NR3C1 PNP MARS1 STC2 CCNA2 SRSF7 CCL20 NRGN GSTM3 ORC6 RAD51 NQO1 ATP5MC3 MCM5 PCNA LSM4 TMEM177 POLR3K RNASEH2A
TRIP13 DTL PCLAF AK2 RFC5 RMI1 TUBB EZH2 GINS4 SUV39H1 PIK3R3 FANCI COA3 GINS2 DDIT4 CKS1B MELK PSAT1 SHCBP1 CKLF ELOVL6 TK1 MYCBP DIO1 SDC1
GGCT NAT1 PRR15L POLE2 PCK2 TMEM97 LMO4 MCM6 SDF2L1 TUBG1 GINS3 CSTA GATA3 DHRS2 GABRE CHEK2 NEMP1 BIRC5 ACAT2 LMNB1 CDC42 S100A14 AKR1B10 IGF2BP3 STMN1
BST2 MSMO1 SKP2 EBP H4C3 PHGDH MCM2 IDH2 EREG

Gene list: BRD-K69932463_AZD-8055_LNCAP_24_h_1.11_um
